Set: MAP4K3 knockdown 96h PC3
Species: Homo sapiens
Database: Enrichr library L1000 Kinase and GPCR Perturbations
Set type: genes differentially expressed after knockdown, knockout, mutation or overexpression of the named gene
Resource: https://clue.io/

Up-regulated or higher (300):
ACE, ACTG1, ADAM7, ADAMTS12, ADARB2, ADRA1A, ALDOA, ALDOAP2, ALX4, ANGPT4, ANKRD36BP2, ARHGEF4, ASIC3, ATF5, ATP1B4, ATP5MC2, ATRX, AVPR1A, AVPR2, B3GALT5, BBS9, BCL2L11, BMX, BRS3, BTNL2,
CACNA1B, CACNA2D1, CARD14, CCAR2, CCDC144A, CCDC186, CCDC70, CCT8L2, CD160, CDIP1, CDK2AP2, CFAP68, CHRNA4, CHRND, CLUL1, CMPK1, CNOT4, CRISP1, CRX, CRYBB1, CSF1, CT55, CUL3, CYP2A7P1, CYP2U1,
DCAF13, DDR1-DT, DDX28, DEFB126, DIAPH2-AS1, DKFZP434C153, DNAJC28, DNM2, EEA1, EEF1B2, EFHC2, ELOA2, EPB41L4A, EPHB1, EPHB4, EPO, ERC2-IT1, ESRRB, F2RL2, FAM120C, FAM182B, FAM86C1P, FLJ11292, FLJ13224, FLJ20712,
FOXO4, FSCN2, FTL, GALNT8, GAN, GAPDH, GARNL3, GCGR, GCNT4, GFRA2, GLP2R, GLRA1, GOLGA6A, GPR135, GPR39, GRIN2B, GRIP1, GRM1, GRTP1, GTF2A1, GTPBP10, GUCY2D, H2AC4, H4C13, HCN4,
HCRT, HES2, HMHB1, HNF1A, HSD17B10, HTR7, HTR7P1, ICOSLG, IFNA10, IFNA16, IKZF2, IL17A, IRF4, ITSN1, KCNK7, KCNV2, KIAA0408, KIR2DL4, KIR3DS1, KLF17P1, KLHL26, KLRA1P, KRT32, KRT35, KRT37,
KRT84, KRT9, KRTAP9-9, LATS1, LDLR, LGALS14, LILRP2, LINC00588, LOC100129648, LOC100130354, LOC100507164, LOC220077, LOC57399, LOC647070, LRTM1, LY6G6E, MAGEB4, MAP4, MARS1, MBD2, MBL1P, MDM2, MED14, MIP, MKRN2,
MROH9, MRTFA, MT1X, MUSK, MVK, MYCNOS, MYCT1, MYO7B, MYRF, NECTIN1, NHLH2, NOP14-AS1, NTRK3, NXF2, OR10C1, OR10H2, PABPC1, PCDH11X, PCDHA2, PCDHB8, PCDHGA11, PCSK7, PCYT1A, PDGFB, PDPR,
PIN1P1, PIP5K1C, PIWIL1, PKD1L1-AS1, PKD2L2, PKNOX1, PLA2G2F, PLD1, PLEKHH3, PLEKHM1, PLSCR2, PMS2P4, POLR2J4, POU2F1, POU2F3, POU6F2, PPARD, PPIAL4A, PPP1R13B, PPP2R3A, PPP4R2, PRDM16, PRDM5, PREP, PRO2012,
PRO2964, PRSS53, PSG1, PSG2, PSG3, PSG6, PSORS1C1, PTPN21, PTPRB, PTTG2, PVT1, RAB40A, RAB6B, RAD21L1, RAPSN, RARS2, RASAL2, RASSF8, RBBP9, RBMXL2, RFC1, RGR, RHAG, RNF39, RNMT,
RPGRIP1, RPL22, RPL34, RPL35A, RPS2P45, RPS3A, RUBCN, S1PR5, SCN8A, SEL1L, SEMA3D, SENP5, SH2D3A, SIRT4, SLC16A10, SLC39A9, SLC4A7, SLC6A20, SLC8A1, SMAD5-AS1, SMG7-AS1, SNCG, SNTG2, SOX30, SP2,
SP3P, SPATA31C2, SPATA6L, SPEF1, SPHK2, SPICE1, SPTBN2, TBX1, TLL1, TNFSF18, TNK2, TNP2, TOX, TP53AIP1, TP53BP2, TRAF1, TRBV10-2, TREX2, TRMT44, TRPC5, TRPM1, TSSK1B, TUBA1B, UBC, UBE4A,
UBR4, UBTD1, UNC93A, USP49, VAC14, VHL, WAPL, WARS2, WDR44, WNT16, WRNIP1, WSCD2, XPNPEP1, ZBTB7C, ZFR2, ZHX3, ZNF132, ZNF142, ZNF440, ZNF460, ZNF471, ZNF609, ZNF749, ZPR1P1, ZSWIM8

Down-regulated or lower (300):
ABI2, ADAM5, ADAMTSL2, ADCY10, ADGRE3, ADRB3, AGK, AKAP7, AMHR2, ANP32CP, AP4E1, AP4S1, APBB1, APOL5, ARMCX4, ASB4, ATF7IP, ATG10, ATP6V1D, ATXN8OS, BAG3, BEST2, BMP8B, BRD7P3, BTG4,
C10orf95, C11orf16, C3orf36, CABP5, CACNB2, CASC3, CASP10, CBL, CCDC71, CCKAR, CCR4, CCZ1, CDH8, CDK13, CDK3, CDK5R1, CEP41, CLCN1, COQ8B, CRHR1, CSF3, CXCR5, DAGLA, DCC, DLL3,
DMC1, DOK3, DSTYK, DTNB, DUS4L, DYM, DYNC1LI2, EDA, EDRF1, EPB41, EXOC6B, EXOC7, FAM224A, FASLG, FBXO22, FCGR1A, FEZ2, FFAR3, FGF16, FGF21, FGF23, FGFR1, FKRP, FOXE3, FOXN1,
GDNF, GHSR, GIPR, GJA9, GJB4, GLI2, GLRX3, GNA14, GNAT1, GNRHR, GPATCH4, GPR132, GPR21, GPR50, GRK1, GRM7, GSPT1, GSTK1, GUCY1A2, H1-6, H2AC15, H2AP, H2BC13, H3-4, HAP1,
HAUS5, HCG9, HCRTR1, HEXA-AS1, HHLA1, HLA-DOA, HLA-DRB4, HMX1, HNRNPA2B1, HOXC5, HOXD9, HR44, HTR4, HTR6, HYDIN, IKZF4, ILF3, ITGAX, KCNA10, KCNC2, KCNC4, KCNG1, KCNJ5, KCNMB3, KIAA0509,
KIF24, KLHL22, KLHL35, KRT19, KRT38, LAG3, LFNG, LGALS13, LGI2, LINC00260, LINC02249, LMAN1L, LOC100131298, LOC100131532, LOC100505870, LOC100507009, LOC51145, LOC730227, MAP3K10, MASP1, MED25, MEPE, MIA2, MINAR1, MMP25,
MOGAT2, MOS, MRPS7, MSH4, MTHFS, MTNAP1, MTNR1A, MTOR, MUC8, NAA35, NAG18, NCR3, NEU3, NEUROD4, NEUROD6, NFATC4, NOD1, NOS1, NOX5, NPAP1, NPPA, NPY2R, NPY6RP, NRF1, NT5M,
NTN3, NYX, OPRK1, OR10J1, OR1A1, OR1D2, OR1E1, OR1F1, OR2F1, OR2H2, OR6A2, OTOR, P2RY10, PAX4, PBOV1, PCDHB1, PCNX1, PDE6B, PDX1, PDZD7, PIGO, POU3F3, POU6F1, PRDM14, PREX2,
PRKACG, PRORP, PRPF40A, PRPS1L1, PRPSAP1, PSG11, PTAFR, PTPRN, RASGRF1, REL, RFX3, RGS10, RGSL1, RHO, RIC3, RITA1, RNF14, RNF216, ROM1, RPL24, RPL5, RPL8, RPS14, RPS16, RPS6,
RRH, RSL1D1, SCAND2P, SCNN1D, SIRPB1, SIRT5, SLC22A13, SLC25A5, SLC39A2, SLC4A5, SLC9A3, SLC9A7, SMAD4, SMIM2, SMR3A, SNRPE, SNX29, SP140, SPTBN4, SRCAP, ST20, STAMBPL1, STMN3, SUMO2, SYNGR4,
SYP, SYPL1, TAAR2, TACO1, TAS2R16, TAS2R7, TBCE, TEX15, TFAP4, THNSL1, THPO, TLX1, TMC7, TMEM14B, TMEM94, TNPO2, TPPP, TRBC2, TRIM10, TRIM23, TRIM46, TRPC1, TRPM8, TRPV5, TRPV6,
TTPA, TUB, TUBGCP3, UNC45A, UNC5C, UQCRFS1, VAV2, XCR1, YWHAH-AS1, ZBTB32, ZBTB33, ZDHHC6, ZIC4, ZNF135, ZNF154, ZNF221, ZNF236, ZNF250, ZNF362, ZNF550, ZNF639, ZNF682, ZNF81, ZSCAN12, ZSWIM1
